# Meloxicam_NCI-H23

Organism: Homo sapiens
Source: Harmonizome dataset Tahoe Therapeutics Tahoe 100M Perturbation Atlas
Set type: drug perturbation
Association: gene-drug perturbation associations by differential expression of gene following drug perturbation
Measurement: gene expression by RNA-seq

Meloxicam perturbation in NCI-H23 cell line (Tahoe Therapeutics)

Increased expression (100):
AKAP12, HSP90AB1, TXNRD1, GRAMD1B, ERRFI1, IGF1R, EIF2AK2, SLC2A3, CCDC200, SYNE2, PLEC, KPNA4, TFPI2, ITGB1, RIMS2, IFI6, NIPBL, ITPR2, HNRNPA2B1, STAT3, SMAD3, PARP14, YBX3, SIPA1L1, MCL1,
AHNAK, ACTN1, MACF1, PITPNC1, IGF2BP3, TPM3, ELL2, SFPQ, TJP1, MYH9, NAMPT, SVIL, CAVIN1, DNAJA1, ICAM1, CLIP1, STC1, RPL3, TRIP12, TNRC18, UBE2E2, CDK17, HIVEP2, ZFAND3, MTHFD1L,
DSPP, CCND2, DNAH14, TM4SF1, NFAT5, VCP, BMPR2, BMAL2, YAP1, WAC, ANKRD11, SMURF2, XPO1, FNDC3B, DNAJC5, MAGEA4, APLP2, TAF1, SERINC3, CD164, CTSL, DDX5, HNRNPM, DOCK1, EXT1,
CTNNA1, ACTR3, TCIM, NFE2L2, ETV3, TMEM41B, SFTPA2, REL, RABGAP1L, PPME1, ZYX, HNRNPH3, RUNX1, ZBTB1, EIF4G3, ITGA6, FLNA, CPLANE1, HNRNPH1, UBC, PATJ, NBEA, B2M, KTN1, MAN1A2

Decreased expression (100):
- GAPDH (glyceraldehyde-3-phosphate dehydrogenase)
- TMSB10 (thymosin beta 10)
- RPL35A (ribosomal protein L35a)
- ZCCHC7 (zinc finger CCHC-type containing 7)
- RPL37A (ribosomal protein L37a)
- VIM (vimentin)
- POLR2A (RNA polymerase II subunit A)
- PFN1 (profilin 1)
- PABPC1 (poly(A) binding protein cytoplasmic 1)
- HSP90B1 (heat shock protein 90 beta family member 1)
- LDHB (lactate dehydrogenase B)
- RPL37 (ribosomal protein L37)
- PTMA (prothymosin alpha)
- RPL34 (ribosomal protein L34)
- TAS2R14 (taste 2 receptor member 14)
- RPL23 (ribosomal protein L23)
- RPL26 (ribosomal protein L26)
- RPLP2 (ribosomal protein lateral stalk subunit P2)
- RAD51B (RAD51 paralog B)
- RPS6 (ribosomal protein S6)
- RPL12 (ribosomal protein L12)
- RPL19 (ribosomal protein L19)
- RPS27 (ribosomal protein S27)
- RPS21 (ribosomal protein S21)
- POTEF (POTE ankyrin domain family member F)
- RPL11 (ribosomal protein L11)
- HMGA1 (high mobility group AT-hook 1)
- NUFIP2 (nuclear FMR1 interacting protein 2)
- RPS8 (ribosomal protein S8)
- NCOR1 (nuclear receptor corepressor 1)
- RPS12 (ribosomal protein S12)
- SBF2 (SET binding factor 2)
- RPS3 (ribosomal protein S3)
- HM13 (histocompatibility minor 13)
- SRRM2 (serine/arginine repetitive matrix 2)
- KCNQ5 (potassium voltage-gated channel subfamily Q member 5)
- RPLP1 (ribosomal protein lateral stalk subunit P1)
- RPL5 (ribosomal protein L5)
- RPL28 (ribosomal protein L28)
- ACTG1 (actin gamma 1)
- RPL17-C18orf32 (RPL17-C18orf32 readthrough)
- EGR1 (early growth response 1)
- MT2A (metallothionein 2A)
- NAP1L1 (nucleosome assembly protein 1 like 1)
- RPS27A (ribosomal protein S27a)
- RPL13A (ribosomal protein L13a)
- RPS15 (ribosomal protein S15)
- RPL36 (ribosomal protein L36)
- SMARCC1 (SWI/SNF related BAF chromatin remodeling complex subunit C1)
- RPLP0 (ribosomal protein lateral stalk subunit P0)
- SMC4 (structural maintenance of chromosomes 4)
- P4HB (prolyl 4-hydroxylase subunit beta)
- TOP2A (DNA topoisomerase II alpha)
- SEC31A (SEC31 homolog A, COPII component)
- RBM25 (RNA binding motif protein 25)
- RPL35 (ribosomal protein L35)
- IGF2 (insulin like growth factor 2)
- ATP5F1B (ATP synthase F1 subunit beta)
- CMSS1 (cms1 ribosomal small subunit homolog)
- YBX1 (Y-box binding protein 1)
- RPL31 (ribosomal protein L31)
- CENPF (centromere protein F)
- RPL27 (ribosomal protein L27)
- RPL32 (ribosomal protein L32)
- RBM39 (RNA binding motif protein 39)
- CAMTA1 (calmodulin binding transcription activator 1)
- RACK1 (receptor for activated C kinase 1)
- PRKDC (protein kinase, DNA-activated, catalytic subunit)
- RPL9 (ribosomal protein L9)
- NUCKS1 (nuclear casein kinase and cyclin dependent kinase substrate 1)
- CAPZA1 (capping actin protein of muscle Z-line subunit alpha 1)
- PHIP (PHIP subunit of CUL4-Ring ligase complex)
- SRSF11 (serine and arginine rich splicing factor 11)
- EP400 (E1A binding protein p400)
- RPS16 (ribosomal protein S16)
- RPS19 (ribosomal protein S19)
- RPS24 (ribosomal protein S24)
- CFDP1 (chromatin remodeling protein CFDP1)
- SRP54 (signal recognition particle 54)
- R3HDM1 (R3H domain containing 1)
- VDAC1 (voltage dependent anion channel 1)
- PGK1 (phosphoglycerate kinase 1)
- ANKIB1 (ankyrin repeat and IBR domain containing 1)
- ATP5F1E (ATP synthase F1 subunit epsilon)
- ANKRD28 (ankyrin repeat domain 28)
- ANKRD12 (ankyrin repeat domain 12)
- SLC38A2 (solute carrier family 38 member 2)
- TPI1 (triosephosphate isomerase 1)
- TEAD1 (TEA domain transcription factor 1)
- DENND1A (DENN domain containing 1A)
- KMT2C (lysine methyltransferase 2C)
- RPS29 (ribosomal protein S29)
- FTL (ferritin light chain)
- PPIG (peptidylprolyl isomerase G)
- BABAM2 (BRISC and BRCA1 A complex member 2)
- RPS17 (ribosomal protein S17)
- HSPD1 (heat shock protein family D (Hsp60) member 1)
- TRPC4AP (transient receptor potential cation channel subfamily C member 4 associated protein)
- EEF1A1 (eukaryotic translation elongation factor 1 alpha 1)
- SEPTIN7 (septin 7)
